Organism: Homo sapiens
Source: Harmonizome dataset Carcinogenome Chemical Perturbation Carcinogenicity Signatures
Set type: small molecule perturbation
Association: gene-small molecule perturbation associations by differential expression of gene following small molecule perturbation
Measurement: gene expression by L1000 assay

Increased expression (27):
- AGR2 (anterior gradient 2, protein disulphide isomerase family member)
- PPP1R13B (protein phosphatase 1 regulatory subunit 13B)
- STIMATE (STIM activating enhancer)
- CLNS1A (chloride nucleotide-sensitive channel 1A)
- METRN (meteorin, glial cell differentiation regulator)
- E2F2 (E2F transcription factor 2)
- SNAP25 (synaptosome associated protein 25)
- SMIM40 (small integral membrane protein 40)
- AAMDC (adipogenesis associated Mth938 domain containing)
- BTK (Bruton tyrosine kinase)
- WIF1 (Wnt inhibitory factor 1)
- TLR4 (toll like receptor 4)
- CCL2 (C-C motif chemokine ligand 2)
- ADO (2-aminoethanethiol dioxygenase)
- EMSY (EMSY transcriptional repressor, BRCA2 interacting)
- ALG8 (ALG8 alpha-1,3-glucosyltransferase)
- RALA (RAS like proto-oncogene A)
- ADGRG1 (adhesion G protein-coupled receptor G1)
- HLA-DRA (major histocompatibility complex, class II, DR alpha)
- RGS4 (regulator of G protein signaling 4)
- RSF1 (remodeling and spacing factor 1)
- GBP1 (guanylate binding protein 1)
- GNG3 (G protein subunit gamma 3)
- CCNA1 (cyclin A1)
- DENND2D (DENN domain containing 2D)
- PXDC1 (PX domain containing 1)
- NSG2 (neuronal vesicle trafficking associated 2)

Decreased expression (13):
- MAPK13 (mitogen-activated protein kinase 13)
- PUF60 (poly(U) binding splicing factor 60)
- NPDC1 (neural proliferation, differentiation and control 1)
- NSDHL (NAD(P) dependent 3-beta-hydroxysteroid dehydrogenase NSDHL)
- UBE3C (ubiquitin protein ligase E3C)
- CD44 (CD44 molecule (IN blood group))
- CD81 (CD81 molecule)
- CHMP4B (charged multivesicular body protein 4B)
- HMG20B (high mobility group 20B)
- KIF3B (kinesin family member 3B)
- MCF2L (MCF.2 cell line derived transforming sequence like)
- SCRIB (scribble planar cell polarity protein)
- F8A2 (coagulation factor VIII associated 2)

Set: CRCGN015_MCF10A.TP53.M_24H:E03
tin (ii) chloride 11.11 um perturbation at 24 h in MCF10A.TP53.M (Carcinogenome)
